CLN5
Homo sapiens, Harmonizome dataset CM4AI KOLF21J CRISPRi Gene Perturbation Atlas

ceroid-lipofuscinosis, neuronal 5. This gene is one of eight which have been associated with neuronal ceroid lipofuscinoses (NCL). Also referred to as Batten disease, NCL comprises a class of autosomal recessive, neurodegenerative disorders affecting children. The genes responsible likely encode proteins involved in the degradation of post-translationally modified proteins in lysosomes. The primary defect in NCL disorders is thought to be associated with lysosomal storage function.[provided by RefSeq, Oct 2008] (NCBI Entrez Gene Database, 1203)

Set type: gene perturbation
Association: gene-gene perturbation associations by differential expression of gene A following perturbation of gene B
Measurement: gene expression by RNA-seq

Increased expression (272):
VILL, HAS1, IL40, GPNMB, SLC12A1, CD68, CBFA2T3, CRIP2, CDKL4, MROH5, PCGF1, HSPB6, NCMAP, NHLRC1, ZNF492, C11orf96, SYCP1, GABRA4, GABRB1, GOLGA6C, WFDC8, IGSF22, PLGLB1, CREG2, GPR61,
F5, CATSPERZ, UBE2L5, IL23A, CCDC177, ARC, GBP6, BMP5, OSTN, VSX1, HIPK4, PCDHB8, SPAM1, SMCO3, ASPA, CABP4, TLR2, AADACL4, SLC25A45, TRIM17, TNFSF15, ANXA2R, CD33, MAGEA3, CHTF8,
CA6, FGF6, LONRF2, C8orf74, SPINK13, NT5E, B3GNT9, CHL1, DRP2, BFSP2, TTLL2, RASSF6, CPLX1, RTP3, POSTN, HIC1, RFPL2, SGCG, SLC9C2, COL15A1, STRIT1, SPRR2A, MYZAP, TMPRSS6, C3orf80,
ZNF441, TBX10, GATA5, CIROZ, PRDM7, FRG2C, CXCL13, TAS2R60, SPMIP3, CTXND1, GREP1, SMIM31, AJM1, PLAAT4, ZNF70, GBP4, YIPF7, C4orf50, BEST3, GPR85, SECTM1, ACTL8, ELAVL4, ABCC2, ZACN,
SCGN, ALOX15, LRRTM2, IGFL2, RHOXF2, DMP1, PCDHB11, MTMR11, BARX1, CCDC121, ZAN, SLAMF1, GZMM, NPIPB9, CATSPER3, GOLGA6L4, BSND, OR6B1, CHRFAM7A, LRRIQ3, C2orf66, CAMK2B, OAZ3, TMEM202, MAMLD1,
CYS1, CGB7, RSPH10B, CYP2A6, FAM222A, KCNS1, ALAS2, NPIPB15, KRTAP5-11, VWA3A, OR56A3, DYDC1, AMIGO1, EFCAB3, KLHL1, DRD2, IL11, EFCC1, IGIP, RIN1, GPR142, KCNA5, SFTA2, TMEM255A, GCNT3,
CFB, CALY, CYP2D6, NCR3, PDZRN4, TTC16, CFAP47, KCNV1, ZGLP1, TSPYL6, DLX3, GPR68, CTSS, NLRP14, DAND5, SLC34A3, AMDHD1, SNTN, ACTR3C, CLNK, RERGL, GPR179, DEFB134, GGN, IL17B,
ICAM4, XCR1, DDI1, PADI1, TEX38, STOML3, SYTL4, TMEM45B, C17orf100, POU3F3, DNAH5, ADGRA2, PABPN1, F11, GAS1, CYP7B1, FAM43A, LYSMD1, ZFP28, CLIC2, RHCE, KCNA3, OTX1, SH3RF2, ID4,
ATP11C, ARHGEF2, ZC2HC1C, CKMT2, PAQR3, BICRAL, CACNA1I, NIPSNAP1, MTERF3, HIPK2, KPNA6, FOXI3, ADPRM, DGKK, CYREN, HEATR5A, ZSCAN9, NBPF19, RPP14, RAD52, AAGAB, LARGE2, ZC3H12C, TNRC6A, DRG2,
NEMP2, CEACAM20, ETFB, ACO1, SPMAP2L, MICAL1, TMEM221, ZC3HAV1, DNAJC6, ZNG1C, BPNT1, PSMD3, ERO1B, YWHAH, PXYLP1, PAFAH1B1, FZD5, ZNF212, FXYD1, HEXD, SAMD8, C20orf96, CEP350, PCBP1, CDKL3,
EPHB2, PLA2G3, TUNAR, ZNF518A, COLEC11, DENND11, PACSIN2, ISYNA1, CAPN7, FUT1, A4GALT, MED30, FAM177A1, ADAM15, FUBP3, DHTKD1, SNX9, RP1L1, RAVER1, ZNF669, L1CAM, MAN1C1

Decreased expression (130):
PSD4, NUDT17, KCNH3, DPF3, KLK1, PCDHA5, COL6A6, LEF1, PKLR, TMEM229A, ZNF25, MYOT, LOX, PF4V1, CRYGS, KYNU, THSD1, MYL7, NME5, NME8, ZNF792, OR10A2, LRRTM1, APOA1, CCR8,
CLDN23, ALDH1L1, RRH, FMO3, CALR3, RIPPLY2, TMEM204, YPEL4, RTL5, ALOX12B, CFAP141, TMT1B, C9orf43, PABPC1L2B, KL, CLEC6A, PARVG, TCTN2, LRRC8C, EVA1A, ITPR3, ZNF33A, BNIPL, LRRIQ1, CPT1B,
NAA35, ZNF177, TBC1D15, ZMIZ1, PWWP2B, RHOB, SPATA17, IL6ST-DT, ZNF784, STX19, DLGAP3, STMN2, KIF26B, ATP5MF, RAB9A, MTF1, ARFGAP1, MAGI2, IFTAP, CUTA, NDUFV1, NISCH, PAK4, NOL6, CERS4,
TNFRSF10C, FHOD3, SH2B3, PCDH1, RNPS1, ZNF777, TDRP, WDR3, GALNT3, PAGR1, ADCY6, C6orf52, PLEKHA6, DDIT4L, GPR3, ZNF319, NPAT, AAMDC, CRTAC1, DOCK9, VENTX, MTOR, GUCY1B1, TRPM6, SLITRK4,
H2BC17, IRAK3, BMI1, FANK1, SPINK2, DCDC2, GP6, RAD21, EMB, TRIM22, PSRC1, COPG1, ZNF488, BCAP29, S100A11, GRIPAP1, UXT, BEX5, ABR, PLSCR4, MN1, HDAC6, TFAM, RAD23B, TRAPPC10,
TOMM40, MYO10, ZNF185, XPO5, MON1A
